Organism: Homo sapiens
Source: CM4AI KOLF21J CRISPRi Gene Perturbation Atlas, Harmonizome

Up-regulated genes (229):
FATE1, RGPD3, WFDC13, ACTR5, ANGPTL8, RASAL1, SACM1L, MTOR, NPIPA3, SLC47A2, CTDSPL, IRF6, MYO1A, SLC25A27, ISLR, GPR141, PLK5, ABCB11, EVPLL, FANCM, IL12A, ZNF765, RFX1, NAP1L3, RBP4,
KCTD8, USP42, LY86, PTGER2, SMIM29, TCN1, KLK15, ADAMTSL1, COLEC10, ZNF76, OR5A1, DDX53, TPH2, FKBP1C, PPP1R27, RSPH1, KCNN4, UMOD, RNASE11, LDLRAD2, H4C12, KLHDC8A, PLXNB3, LITAFD, A3GALT2,
SATB1, EGFL6, GTPBP3, BCL2L15, CALCR, DMXL2, GRK6, ABCF3, DOLK, MAP4K2, MIP, KCNA5, AGXT2, CATSPERT, BARX1, DNAJB14, PSD2, PTPRE, GJD4, TSPO2, H1-5, KASH5, FXYD2, RBM25, KRT86,
TBC1D10C, TRPM5, TTC39B, TCP11L2, BCO1, WDR97, S100A2, CLXN, PRKAB1, CLN8, FOXD1, NOTCH2NLB, ACTL10, PDE3B, EXTL1, FAM186A, ERFE, CTXN2, HCRT, GRIN1, TENT5A, PLCH2, NPIPB9, GYS2, PADI1,
LRRC73, PRSS55, RRAD, SAMD3, CRYBA4, IL33, LYZ, CD8A, ITGA8, BLOC1S3, ZNF816, PRH2, TAF4, RIMBP2, ZCCHC12, SLC6A13, BMX, LRG1, DLX2, VAPB, RHOXF2, ARSH, GOLGA6B, CDH5, ZNF503,
SLC2A2, CCDC187, WNT8B, ZNF343, COL26A1, KIF19, EZHIP, SPDYE4, RASSF10, FCMR, NEK11, PHAX, PTGER4, SLX1A, CPO, OR56B4, INSYN1, CD3E, LGALS7B, H2BC26, TEKT2, UBE2U, PCDHB10, FOXL2NB, TBPL2,
OR5H2, EID2B, DMBX1, GDF9, HLF, ABCG8, MARCOL, MYOM3, TEAD4, LOC107986837, PRDM1, RSPO3, RGS8, TNFRSF13B, CARD18, ITGAM, RAX2, C7orf57, ZNF750, SUN3, ARHGAP36, FAM124B, TIMP2, OR8D4, SPI1,
AMER3, IRAK2, DNAJC5G, CIROZ, ATG3, ANKRD33, GLRA3, MMP1, AKR1B15, SPATA22, MMP20, HSPA1L, OR13G1, GOLGA8N, FBXO47, L3MBTL4, FAM209B, SPATA46, CLBA1, SELP, GATD3, JMY, MT1M, CDKL3, RGPD8,
CDK8, TRIM55, KLK11, PCDHGA3, TMPRSS13, LOC122539214, ARHGEF17, BAG1, GPR62, CRTC1, SGSM1, OR5V1, UGT2B4, SPATS1, CDHR5, MB, SLC39A7, NT5C1B, ITGB5, ZNF385C, TSPAN32, GJA3, PGM5, BRICD5, PTP4A1,
SIGLEC16, CFHR5, FBXO40, CDH26

Silenced gene: ZFTRAF1
